GSE119498_2_v_4_setd5_mouse
Mus musculus (genes given as human orthologs), Harmonizome dataset RummaGEO Gene Perturbation Signatures

cfc 1h wt strain c57bl/6j left hippocampus ca region age adult (2 3.5 months old) wild type vs ko e9.5 strain c57bl/6j whole embryo age cmv cre setd5 fl/+ (RummaGEO, )

Study: GSE119498
Link: https://rummageo.com/term-search?q=GSE119498
Set type: gene perturbation
Association: gene-gene perturbation associations by differential expression of genes across RNA-seq samples from NCBI GEO
Measurement: gene expression by RNA-seq

Increased expression (1307):
CPSF3, LAMB1, MMP14, DCUN1D5, FUNDC2, SYCE2, EXOSC8, CDK5RAP2, PARD3, KDM5C, HOXC10, PPID, PRKD3, HNRNPUL1, RPL29, INTS7, DNPEP, PRRC1, FLT4, NUDCD1, OAF, UTP3, CDH3, MAPK1IP1L, IMP4,
BAZ1A, DLX3, NUF2, SMCHD1, SIVA1, GALK1, GPRC5A, SMAD5, SIN3A, TOP3A, MCL1, CSNK2A2, RPAP1, RESF1, HMMR, DHX15, RPSA, SYNE2, CENPP, CPSF6, H2AC19, CCNB2, KCMF1, CUL4A, DNAJC14,
YEATS4, TNFRSF1A, TARS1, ISY1, MCPH1, TMEM183A, MAML3, PRELID1, SMC5, DBR1, AHCY, DCUN1D1, DAZAP1, RPL12, VCP, RPL11, GDNF, CDC20, RPS17, AIF1L, LPCAT1, CDCA8, LMNB2, GLIPR2, FBLN1,
MDC1, MTHFD2, LIMD1, PRR5, C18orf54, ART4, CCT7, ARHGAP29, PPM1G, NSUN5, ASH2L, RASEF, XPO6, NES, RPN2, PNP, DLL3, UMPS, SEC61A1, PRC1, E2F1, LDLR, GNL3, SALL4, MEIS1,
REEP4, NXN, AK2, CDV3, SNX18, RSL24D1, FSAF1, KDELR2, FZD5, POLDIP3, METRN, GAPDH, MRPS23, ACVR2B, SEC11A, PHAX, LMOD2, MKI67, POLE3, TRA2B, ALKBH1, HOXA1, RIF1, DARS2, HAND2,
BZW1, ALPK3, PSMA4, ANKRD1, PUS7, TMEM26, LRRC59, CD320, CWC27, DIAPH3, CENPE, BIRC5, MRPL12, RPS15A, TYMS, LYAR, HNRNPK, SNX6, TPX2, ZNHIT6, TEX10, WASF2, UCK2, WDR36, RPL15,
MRPL11, FXR1, DUT, TUBB, BDP1, MTF2, UCHL5, TTC23, PHF10, PIH1D1, STK38, EPRS1, FN1, PBK, CSTF1, IGF2BP1, UBE2J2, DHFR, TMEM167A, EIF3B, PSPC1, U2AF2, GMNN, PITX1, STRAP,
FGFBP1, YY1, GXYLT1, KIF15, VARS1, CPSF2, UBE2C, DDX18, FOXM1, HOXA7, ZNF24, ERCC6L, RRP12, PABPC4, ALYREF, RPL10A, STAU1, LARP4, OAZ1, SFPQ, SRSF3, SOX12, CTNNA1, KIF11, ANGPTL4,
ASF1A, PRMT5, PDIA6, WNT11, MAGED2, KIF23, SF3A1, MOGAT2, LPAR6, GART, PTPRF, RANBP1, ARPP19, AK9, SOCS6, TTK, ATRIP, MED9, WFDC2, MEX3A, NDC80, IKBKG, PIF1, TCERG1, PGLS,
FBLN7, MCM9, MPG, FASN, NOP56, FOXE1, EIF3F, UNC13D, RBBP8, SLC25A35, ZFHX3, HOXB7, CDIN1, SUCLG2, HMGN2, ARGLU1, SPPL3, HIP1, PABPC1, RPL22, PRKRIP1, PUS1, TCOF1, CEP43, SERF2,
HOXA10, RPL38, RBMX2, EN1, ORC2, DGCR8, TRIM27, TRA2A, SUPV3L1, MTAP, EPHB4, HOXA3, TRIP13, CDC37, AUNIP, DEPDC1B, BRD3, CWC15, NPM1, LIG3, HYPK, DDX3X, FANCM, FCF1, KLHDC2,
PHLDB2, ATR, NIFK, BRIP1, PSMD7, TCF7L1, TAF5, CEP152, CTU2, USP39, AGO2, RPLP0, SKA3, RPS16, OSR2, FEM1C, BYSL, AMER1, HOXA11, ASPM, DES, UBXN1, CHD4, LRIG3, NSA2,
KIAA1328, DDI2, TIMELESS, UBE2D2, VIM, UTP6, PDCD11, RPL5, MRPL17, TONSL, BECN1, EIF4G1, EMILIN2, VPS36, ASB4, TTN, TOMM22, XRN2, EIF4EBP1, POLR3D, SRBD1, CCNE1, DNAJC2, PTGES3, RASSF3,
EIF2S1, FBXL7, SRM, CASP6, RBM14, WDR89, RPS25, EIF4A1, PA2G4, PHACTR4, RTRAF, SEC23IP, RAP2C, EIF2B2, RPL23A, SRSF6, SFRP1, RBM8A, ING5, DNAAF10, ABCF2, MRPS5, IRX3, RAB11FIP1, TOP2B,
AMOTL1, UTP20, NOL11, EIF4E, TAMM41, HUNK, TRAF2, NUFIP2, ELAC2, HOXA5, PBX2, MSH2, YBX3, RNF149, SERP1, JARID2, ITGB3BP, RBM15, TANGO6, RPL28, S1PR2, ITGB1, TNFAIP8, ATG5, GBX2,
CENPM, SS18, FNBP1L, EPCAM, NASP, LAMA1, RPS19, LGALS1, ACTR10, FAM111A, HOXC5, RPL35A, SLC25A13, ISM2, HOXD10, CENPF, METTL6, NANS, HSPA5, PSMD6, BOP1, LAP3, CACUL1, POLA1, RAD9A,
BRIX1, RPL31, SLC12A7, SNRPG, ARFIP1, EPB41L5, HOXB6, H1-1, IMPDH2, AKAP8, RPS5, CCNT1, GTF2E2, PES1, CWC22, WDR86, APOOL, NONO, CENPA, EIF4G2, PUM3, DHX8, PLOD2, RPL36A, TRIP6,
LAGE3, MRPL15, PARD6G, SKIDA1, SEC61G, EEF2, CDT1, HNRNPDL, NUP155, PRPF4, TAF10, PRPF31, PLRG1, EXO1, ARHGAP11A, METTL23, RFC2, STMP1, ENY2, ACIN1, YAP1, CDCA3, POLA2, SYNCRIP, PGM5,
DCTPP1, RPLP2, KDM5A, RPS6, CACYBP, BZW2, TPM4, RPL23, DNTTIP2, ARID1A, SURF6, RPA2, NOP9, WDR4, TC2N, IPO5, GLI1, NCAPG, CHEK1, SFRP5, TXNDC9, ADGRG7, RBBP4, KAT6A, RPL8,
PPAT, CLNS1A, PTCD3, CNN3, HOXD3, CHD1, COL26A1, SFR1, MRPL21, SEPHS1, WAPL, RBM22, BCL2L11, SGO2, USP3, KNSTRN, PDS5A, ANLN, ESRP2, MCM10, FAM162B, PTCD1, SNX5, CCNE2, EIF3K,
NOP10, DDX27, RPS8, LARGE2, STAG2, NEDD4, CDK1, HIGD1A, ADORA2A, ZBTB10, DCAKD, COX16, HAT1, PSMA3, HOXD4, TAB2, PELP1, TFEC, NACA, C19orf44, TCF3, RACGAP1, SUPT16H, COPB2, DDX21,
RPS18, GRB10, AMOT, GFER, ST13, RBM12, CNOT11, UBE2R2, SPATS2, P3H3, PHRF1, CENPQ, KITLG, EXT1, SEPTIN2, RPS3, YBX1, MELK, NOLC1, TRPT1, CCNB1, DHCR24, TAF1D, NINL, TTLL4,
RNF2, AHNAK, MAP4K4, CS, RPS27L, PTP4A2, ARID3B, DNAH14, HOXD9, FKBP4, SERBP1, HEATR1, DNMT3B, NOL9, TBXT, BRI3BP, HNRNPA3, SRRT, RPS23, RNF122, FIGN, MCM8, MED19, FGF3, THOC3,
NUCLEOLIN, TRIM71, TTC28, SARS2, WLS, RCL1, PLSCR3, MNS1, ATIC, HNRNPC, CCND1, ADAM2, ECD, KIF20B, MRPL47, MAPRE1, PMPCA, RAD51AP1, DQX1, ANKRD49, MSX1, BNC1, CPAP, RSRC2, RBPJ,
AIFM1, MRPL58, DAG1, DEK, PRPF40A, PCDH18, LDHA, CTNNBL1, HMGA2, ZWILCH, PRPF38A, RACK1, HOXC6, TPR, SUV39H2, NUP85, ERI1, TBX20, WDR12, FLI1, TTC9C, NKX2-5, CNN2, ROR2, EIF1AD,
AMMECR1, TNNT2, SNRPD2, NOC2L, RPL36, NOP58, PSMD1, IGF2BP3, SMC1A, KIF22, ABCB7, CDCA2, MDK, DARS1, TINF2, TAX1BP3, TFAP2B, OTUD4, MAP2K2, WIZ, SMARCC1, TMOD1, CNIH4, HSPE1, TNFAIP1,
TICRR, AKAP12, NAP1L1, SMAD2, ARHGEF40, PMEPA1, PRDX5, CDK5RAP3, RBMS1, ISOC1, EIF3G, SSB, DDX52, DRAXIN, H3C1, RPS29, LIN28A, CKAP2L, SRSF10, SNRPB2, ANP32B, PUM1, RCC2, NOL7, SNAI2,
RPS6KA6, KNOP1, NDC1, SMARCA4, PNRC2, STK40, RPL37A, CDC16, HIF1A, DNAJC8, HNRNPU, NUFIP1, FBXO5, ARL6IP6, PNN, TBC1D8, NHP2, CUL4B, SF3B3, MALSU1, VRK1, C6orf120, RPL18A, NELFE, TBX3,
WDR46, NUP98, NFATC3, RERE, CDR2, MED4, NSL1, DDX41, RLF, DTL, EME1, CCDC34, GTPBP4, PSMA2, MRPS30, CDKN1C, CHD7, ARIH2, ZNF276, NCAPD3, ARL5C, OCEL1, ZNF322, RPLP1, ATAD2B,
LIG1, CAPRIN1, NELFA, DLGAP5, NUP214, ZNF35, SWAP70, EPB41, ANAPC1, CCT8, NMD3, ZCCHC3, COL18A1, H2AC20, TTLL12, LIN9, HSPA9, RNASEH2A, AIM2, CCDC40, EIF5B, CIP2A, VANGL2, TRAF4, BLM,
FBN2, CNOT1, SNRPD3, DUSP11, ZC3H18, SRSF7, SKP2, SOX11, VCAN, CEBPZ, PPP2R1B, ARID3A, PALLD, TSR1, ADAMTS12, FILIP1L, SP1, BIK, WDR43, CNOT6, SRP19, CDCA5, SMC2, SF3B1, PLK1,
CCT5, FRAS1, NR6A1, GAS1, MTERF3, MAK16, MIP, DERA, SPG21, PIM1, DICER1, HK2, HOXB5, SRRM1, DBF4, TCF12, CCND2, MCMBP, SNU13, SMARCA5, APELA, CYB5R1, PHF5A, ITGA6, BMS1,
BARX1, SNRPD1, MAT2A, MTFR1L, SPC25, YTHDF3, MSN, CENPS, ACTN4, KIF2C, PHB1, KARS1, EIF2B3, GABPA, SAMD15, TMA16, PTH1R, RPL36AL, MCM3, POSTN, CCT2, GNAI2, RARS1, LSM3, PLCG2,
MYG1, THUMPD3, ORC6, NIP7, EIF4B, DDX39A, CCDC86, TAPBPL, FAM199X, DENR, RCN1, TCEAL8, MDN1, NUDT4, H2AZ2, PSMA7, MOB1A, PTBP1, CSRP2, RBBP7, NUAK2, C3orf38, UBE4B, GPC3, BEX3,
NPM3, AAAS, NT5DC2, METAP2, C8orf33, CBX3, MCM5, EEF1G, MBTD1, RPS7, TOMM6, HNRNPM, NUP153, RPS28, TEAD1, RUVBL1, IGF2, FKBP10, PPRC1, NRIP1, POLR2E, H1-5, ISL1, PSMB1, USP37,
TWIST2, AFDN, UBE2A, EEF1B2, CNPY2, RPA1, RWDD4, MIOS, CSE1L, SNX22, RBM28, NSFL1C, GATAD2A, RAD50, INCENP, CENPU, ZGRF1, SMARCE1, DNAJC9, SSR1, RCCD1, NUDT21, TRAM1, ZC3H11A, CCT4,
PPP4R2, ZFP36L1, MRPS26, TMA7, GTF2F2, SPART, VAMP3, CASP8AP2, CPZ, EED, PCLAF, FSTL1, E2F3, SLC38A4, BMPR1A, ZNF512, TXNRD1, RPL7L1, EIF4EBP2, ARFRP1, TUT4, HMGN1, NRF1, DEF8, PRPF3,
PDE3B, TBCA, PREP, WDR3, POLE, RPL7, DPH3, RFC3, LPAR2, FAU, UBXN6, TXNL1, PCSK9, INVS, GPATCH4, SHMT2, CASP3, UNG, CD2AP, CFDP1, MPV17L, RPS21, CAND2, TXNDC17, H3C13,
PCBP2, ADARB2, TOP2A, YTHDF1, MRPS35, BRCA2, POLD1, ERGIC2, JPT1, HNRNPD, ZMYND19, TCP1, BRD7, CBX1, ALX1, ITCH, RBP1, FUBP1, BCL9, QSER1, GINS2, MYCBP, TPM3, IGFBP4, NAA50,
RPL26, UBAP2L, TMEM41A, EMD, NEDD9, CAND1, SRSF2, PAX3, SIX4, ULK4, PSME4, HJURP, WNT1, INTS2, UNC5B, NUP62, SLAIN2, COL3A1, HMGB1, NOP16, KDM2A, PPP4R1, BUB3, CGREF1, NUSAP1,
LBR, RPL13A, KDM1A, EIF3D, EMC8, COPS3, MEOX2, MAD2L1, ERCC8, HSD17B10, RPL14, HIC2, PDE7A, UBE2I, AURKA, WTAP, CENPK, MCM7, AGGF1, FOXB1, PRDX1, ATM, NUDT1, CCNA2, RPS24,
GON7, SERPINH1, EARS2, ACP1, CENPH, SLC16A3, POLR1A, UBA6, RBPMS, TARDBP, PWP1, PTMA, RAI14, MIXL1, HSP90B1, SPDL1, ZNF207, RND3, ODC1, RPS20, PITPNB, STAB1, FKBP9, LARP7, REST,
SET, SSRP1, CKAP4, RSL1D1, RHOA, HOXA4, MED11, KIN, RBM4, NCAPG2, CDCA7L, PTCH1, PARD6B, C9orf85, KHDRBS1, PAK2, HOXB4, ZNF217, PSME3IP1, RPL21, MYBBP1A, HSD11B2, ATAD2, CDC34, DLK1,
SHMT1, SMNDC1, DOCK6, RPS15, ATF1, SLC2A1, SMARCD1, SMC4, PRMT1, RPL41, EIF2S2, HOXA6, PSMD4, HSPA4, SAMHD1, MAPK6, POFUT3, TRABD, NAA25, RAD21, PLEKHG2, MRE11, UTP18, CNPY1, CDK4,
TNKS2, TNNT3, SETD1B, TGS1, ASF1B, TOR1AIP2, BOLA3, ETF1, PRDM13, SNAP23, LRWD1, CDK12, VCF1, DIS3, PSMC4, ZFP41, TTF2, PIGM, SLA2, SPAG5, SAR1A, BUB1, FRY, PARP1, NCKAP1,
MSL3, TIPIN, PRELID2, PRDX4, TAF7, FTSJ3, EXOSC1, GTF3C2, EIF2AK1, LMAN1, RPL27A, SLF2, GJD3, RRP8, PWWP3A, PSMD11, PPP1R17, SARNP, U2SURP, USP1, USP7, UBE2L3, PSMB6, CDC14B, E2F2,
CCDC9, CENPW, NUP93, SMU1, CIAPIN1, CHLSN, P4HB, DPYSL5, TACC3, SNRPC, PRDX2, NUP54, IWS1, PHF23, ZBTB39, AKR1B1, MPHOSPH10, MAGT1, EIF5, GREB1, RPS10, TLK2, LUC7L2, SENP1, SCAF11,
ADSL, NOC4L, ESRP1, CEP68, PDAP1, CTPS1, CLSPN, MANF, KIF20A, CCZ1, CDC25A, FOXA2, TXNRD3, KLF3, RPS13, TROAP, CDC6, LMOD3, GEMIN5, SH2D2A, STIP1, WDR45B, CEMIP2, ACTB, EVA1B,
NDUFAF4, SNRPA1, MYO1B, GEN1, LMNB1, RRM1, KRT8, RBM26, URI1, GET4, NUP50, CHAF1A, GTF2IRD1, UBAP2, PHB2, AMMECR1L, PKN2, MATN3, SAFB2, ZCCHC9, SFXN2, GTF3C6, MIS18BP1, RAD18, SEPTIN11,
RASSF7, PPP4R3A, SUV39H1, LSG1, PIEZO2, KDM1B, PSMC6, TBX5, EIF3A, SF3B2, GPC6, PSMD2, HELLS, G2E3, SGO1, IGF2BP2, ZNF639, NECTIN2, MRPL18, DPP3, MYEF2, EML4, MED8, TXNL4A, HIRIP3,
UBTD2, EEF1D, CCNF, MGARP, CEP135, CHEK2, LDHC, NOAZFP, ABCF1, CD151, CCDC18, BRWD3, GCN1, PBDC1, ILF2, KLHDC10, SF3A3, GATA6, PASK, RNF34, GLOD4, SCAF4, RPL6, EZH2, HEXIM1,
GREB1L, HOXB9, C6orf132, NAA15, RPF2, HNRNPA1, MGA, H2AZ1, DNAJC11, DKC1, LTV1, SNRPB, ACTN1, H1-4, ARHGAP28, HSPD1, POLR2I, BNIP2, GALNT1, TCF7, XPO1, TMOD3, DNAJA2, TPD52L2, HOXD8,
EIF6, HNRNPA0, PRPF38B, CCAR1, RRM2, POLR3B, RPL4

Decreased expression (1251):
AAK1, AAMDC, ABCA2, ABHD6, ABI1, ABLIM2, ABLIM3, ACADSB, ACAP3, ACSBG1, ACSS2, ACTL6B, ACTR2, ACTR3B, ACTRT3, ACVR1C, ADAM23, ADAMTS13, ADARB1, ADCY1, ADCY2, ADCYAP1, ADCYAP1R1, ADGRA1, ADGRB3,
ADORA1, ADRA1B, ADRB1, AGAP1, AGAP3, AGT, AGTPBP1, AJAP1, AJM1, AK1, AKAIN1, AKAP5, AKAP6, AKT3, AKTIP, ALCAM, ALDH1L1, ALDH3B1, ALDOC, AMER2, AMER3, AMPH, AMZ1, ANAPC2, ANK2,
ANK3, ANKRA2, ANKRD34A, ANKRD63, ANKS1B, ANO3, AP3B2, AP3M2, APBA2, APBB1, APC, APLP1, APOD, APP, ARAP2, ARF3, ARFGEF3, ARHGAP15, ARHGAP20, ARHGEF17, ARHGEF25, ARHGEF28, ARHGEF4, ARHGEF9, ARL8B,
ARPP21, ARSJ, ASH1L, ASPHD1, ASPHD2, ASPNAT, ASRGL1, ATMIN, ATP13A2, ATP13A5, ATP1A3, ATP1B1, ATP1B2, ATP2B1, ATP2B2, ATP2B4, ATP6AP1, ATP6AP2, ATP6V1A, ATP6V1G2, ATP8A1, ATXN1, ATXN7L3, B3GALT1, B3GALT2,
B4GALT6, BAALC, BACE1, BAIAP2, BANK1, BCAN, BCAS1, BCL11A, BCL11B, BDH1, BDNF, BEGAIN, BEND6, BHLHE22, BHLHE40, BICD1, BICRAL, BMERB1, BMPR2, BRINP1, BRINP3, BRK1, BRSK2, BSN, BTBD8,
BTBD9, C11orf87, C18orf32, C1orf122, C1orf216, C1QA, C1QB, C1QC, C1QL3, C1QTNF5, C8B, C8orf34, CA10, CA11, CABYR, CACNA1A, CACNA1B, CACNA1C, CACNA1E, CACNA2D1, CACNB2, CACNB3, CACNG3, CADM2, CADM3,
CADPS, CADPS2, CALM1, CALN1, CAMK1D, CAMK2B, CAMK2N1, CAMK4, CAMKK1, CAMKK2, CAMKV, CAMTA1, CAMTA2, CAP2, CAPNS2, CASKIN1, CASTOR2, CBARP, CBX4, CBX6, CCDC92, CCDC92B, CCK, CCKBR, CCN3,
CCSAP, CCSER2, CD33, CD46, CD47, CD72, CDC37L1, CDH12, CDH13, CDH7, CDH8, CDH9, CDK14, CDK5, CDK5R1, CDK5R2, CDKL2, CDKL5, CELF2, CELF4, CELSR2, CEND1, CEP170B, CEP19, CEP85,
CES5A, CFAP100, CFAP68, CFH, CHD5, CHGB, CHL1, CHM, CHMP1A, CHN1, CHRM1, CHRM3, CHRNB2, CHST1, CHST2, CHST8, CISD1, CLCN4, CLDN10, CLDN11, CLEC5A, CLIP4, CLMN, CLOCK, CLSTN1,
CLU, CLVS2, CNGA4, CNIH2, CNIH3, CNKSR2, CNNM2, CNP, CNRIP1, CNTN1, CNTN3, CNTNAP1, CNTNAP2, COBL, COQ8A, COX6C, CPD, CPE, CPEB3, CPLX1, CPLX2, CPNE5, CPNE6, CPNE7, CPT1C,
CREBRF, CRELD1, CRH, CRIM1, CRTAC1, CRYM, CSMD1, CSMD3, CSRNP3, CST6, CSTPP1, CTNNA2, CTNND2, CTSS, CTTNBP2, CTXN2, CTXND1, CUEDC2, CX3CR1, CXCL14, CYFIP2, CYGB, CYLD, CYP19A1, CYRIA,
DAB1, DAGLA, DAGLB, DBNDD2, DCAF6, DCC, DCLK1, DCLK3, DCX, DDX25, DENND4A, DGKB, DGKE, DGKG, DGKH, DIAPH2, DIO2, DIPK1B, DIRAS2, DISP3, DKK3, DLG4, DLGAP1, DLGAP3, DLGAP4,
DMTN, DMXL2, DNAH9, DNAJB2, DNAJB4, DNAJC12, DNAJC27, DNAL1, DNASE2, DNER, DNM1, DNM3, DOC2B, DOCK4, DOCK9, DOK6, DPCD, DPF1, DPP10, DPP6, DRC5, DRD5, DSCAM, DSCAML1, DSTYK,
DTNA, DTX3, DUSP15, DUSP26, DUSP8, DYNLT3, DZANK1, EEF1A2, EFNA3, EFR3B, EGR1, EGR4, EHD3, ELAPOR2, ELAVL2, ELAVL3, ELAVL4, ELK1, ELMO2, EMC4, EMC7, ENDOD1, ENHO, ENO2, ENPP2,
ENPP6, ENTREP2, EPB41L1, EPHA4, EPHA5, EPHA6, EPHB1, EPHX4, EPN1, EPS15, ERC2, ERMN, ERO1B, ETNK1, ETV1, EVI5L, EXD2, EXOC6B, EXTL1, EXTL2, EZH1, FAAH, FADS3, FAIM2, FAM110B,
FAM131B, FAM135B, FAM13A, FAM168A, FAM171B, FAM177A1, FAM186B, FAM216A, FAM216B, FAM81A, FAT3, FBLL1, FBXO2, FBXO31, FBXO34, FBXO41, FBXO7, FBXW7, FCHO1, FCHSD1, FCRL2, FEZF2, FGF12, FIBCD1, FMN2,
FNBP1, FOSB, FOSL2, FOXG1, FOXO6, FOXS1, FRMPD2, FRMPD4, FRRS1L, FSTL4, FSTL5, FUOM, FUT9, FUZ, FXYD7, FYN, GABARAPL1, GABBR1, GABBR2, GABRA1, GABRA2, GABRB1, GABRB3, GABRD, GABRG2,
GAD1, GAD2, GALNT13, GALNT14, GALNT16, GALNT17, GALNT9, GALNTL6, GAP43, GAREM1, GARNL3, GDA, GDAP1, GDAP1L1, GDE1, GFOD1, GHITM, GJC2, GJC3, GLRA3, GLRB, GLS, GMNC, GNAI1, GNAO1,
GNAZ, GNG3, GOLGA7B, GOT1, GP1BB, GPD1L, GPD2, GPM6A, GPM6B, GPR101, GPR135, GPR137C, GPR158, GPR17, GPR176, GPR22, GPR26, GPR27, GPR37, GPR37L1, GPR85, GPRASP1, GPRASP2, GRB2, GRIA1,
GRIA2, GRIA3, GRID1, GRIK2, GRIK4, GRIN1, GRIN2A, GRIN2B, GRIN2C, GRIN3A, GRINA, GRM1, GRM2, GRM5, GRP, GUCY1B1, H2AC25, HABP4, HAP1, HAPLN2, HAPLN4, HCFC1R1, HCN1, HDAC6, HECTD2,
HECW1, HEPACAM, HID1, HIPK4, HIVEP2, HIVEP3, HK1, HOMER1, HOMER2, HPCA, HPCAL4, HRK, HS3ST4, HSD11B1, HSPA12A, HSPA4L, HTR2C, HYCC2, ICAM5, IDS, IFI27L2, IFNGR2, IFT57, IGSF9B, IL33,
IL5, ILRUN, INA, INF2, INHA, INKA2, IPCEF1, IQCK, IQSEC3, ISLR2, ITGA7, ITGBL1, ITM2B, ITPR1, ITPR2, JADE2, JAKMIP2, JCAD, JPH1, JPH3, JPH4, JUN, KALRN, KCNA2, KCNAB2,
KCNB1, KCNB2, KCNC1, KCNC2, KCNC3, KCND2, KCNG2, KCNH1, KCNH3, KCNIP1, KCNIP2, KCNIP3, KCNJ10, KCNJ11, KCNJ16, KCNJ3, KCNJ4, KCNJ9, KCNK2, KCNMA1, KCNMB2, KCNMB4, KCNQ2, KCNQ3, KCNQ5,
KCNT1, KCNU1, KCTD16, KHDRBS2, KIAA0408, KIAA0513, KIAA0930, KIAA1549L, KIAA1671, KIDINS220, KIF1A, KIF1B, KIF21A, KIF3B, KIF5A, KIF5C, KIFAP3, KIRREL3, KLF13, KLF7, KLHL1, KLHL2, KLHL23, KLHL3, KLHL40,
KLHL5, KNDC1, KRT222, KRT73, KRT77, L1CAM, L3MBTL1, LANCL1, LDB2, LDHB, LDLRAD2, LGI1, LGI3, LIN7B, LINGO1, LINGO2, LMBR1, LMBRD1, LMO3, LMO7, LPIN1, LPL, LRATD1, LRFN5, LRP1B,
LRRC10B, LRRC20, LRRC4, LRRC4C, LRRC7, LRRC73, LRRC8C, LRRN3, LRRTM3, LRRTM4, LYNX1, LYPD1, LYRM1, MADD, MAFA, MAG, MAGI2, MANEAL, MAP1A, MAP1LC3A, MAP1LC3B, MAP2, MAP2K4, MAP3K13, MAP3K5,
MAP9, MAPK8IP2, MAPK9, MAPT, MARCHF1, MAST3, MATK, MATN2, MCF2L, MCHR1, MCTP1, MDGA1, MDGA2, MDH1, ME1, MEF2A, MEF2C, MEGF11, MEIG1, MGAT4A, MGAT5, MGLL, MICAL2, MICU3, MINDY2,
MLF2, MMAA, MMD2, MMP17, MMP24, MOBP, MPP2, MRTFB, MSRA, MT3, MTCL3, MTSS2, MTURN, MXD4, MYADML2, MYCBP2, MYH15, MYL12B, MYOC, MYT1L, NALF1, NANOS1, NAP1L5, NAPB, NAPG,
NAV3, NCALD, NCAM1, NCAN, NCDN, NCEH1, NCKIPSD, NCOA7, NCS1, NDFIP1, NDRG1, NDRG2, NDRG4, NDST4, NDUFA13, NDUFAF3, NDUFB4, NDUFB9, NEDD4L, NEFL, NEFM, NEGR1, NELL1, NETO1, NEURL1,
NEURL1B, NEUROD1, NEUROD2, NEUROD6, NEXMIF, NFASC, NFIA, NFIB, NFIC, NFIX, NFKB2, NGF, NKAIN3, NKIRAS1, NLGN1, NLGN2, NLGN3, NMBR, NME7, NOS1, NOS1AP, NOVA2, NPAS3, NPTN, NPTXR,
NPY, NPY1R, NPY2R, NR3C1, NR4A2, NR4A3, NRBP2, NRCAM, NRGN, NRSN1, NRSN2, NRXN1, NRXN2, NRXN3, NSF, NSG1, NSMF, NTM, NTNG1, NTRK2, NTRK3, NTS, NTSR2, NUDT13, NWD1,
NWD2, NXPH1, OCIAD1, OCIAD2, OGFOD1, OGFRL1, OLFM1, OLFM3, OMG, OPCML, OR51B4, OSBPL1A, OXCT1, OXR1, OXTR, P2RX7, P2RY6, PACSIN1, PAK1, PAK3, PAK5, PAK6, PANX2, PAQR8, PARD6A,
PARM1, PARP6, PCDH10, PCDH11X, PCDH17, PCDH19, PCDH20, PCDH7, PCDH9, PCDHA11, PCDHB14, PCLO, PCMT1, PCP4, PCSK1N, PCSK2, PDE10A, PDE1A, PDE4A, PDE4B, PDE8B, PDK2, PDP1, PDZD4, PDZRN4,
PEA15, PEX5L, PFKP, PGAP4, PGLYRP1, PGM2L1, PHACTR1, PHC3, PHF24, PHYHIP, PHYHIPL, PI4KA, PIGB, PINK1, PIP4K2A, PITPNA, PITPNM1, PITPNM2, PKP2, PKP4, PLAAT3, PLCB1, PLCH2, PLCL1, PLD3,
PLD4, PLEKHB1, PLEKHM2, PLP1, PLPP3, PLPPR2, PLPPR4, PLXNA4, PMM1, PNMA2, PNMA8A, PNMA8B, PNPLA8, POPDC3, POU3F1, POU3F3, POU6F1, PPARGC1A, PPFIA2, PPFIA3, PPFIA4, PPM1A, PPM1L, PPP1R12B, PPP1R1A,
PPP1R3C, PPP1R9A, PPP1R9B, PPP2R2B, PPP2R2C, PPP2R5A, PPP3CA, PPP3CB, PRDM8, PRICKLE2, PRKACB, PRKAG2, PRKAR1B, PRKCA, PRKCE, PRMT2, PRMT8, PRNP, PROX1, PRRT3, PRSS12, PTER, PTK2B, PTPN3, PTPN5,
PTPRD, PTPRE, PTPRT, PTPRZ1, PURA, PYGB, RAB11B, RAB15, RAB3A, RAB3B, RAB6A, RAB6B, RAB9B, RABGAP1L, RAD9B, RALGAPA1, RALGAPB, RALYL, RAMP1, RAP1GAP, RAP2A, RAPGEF2, RAPGEF3, RAPGEF4, RASAL2,
RASGRF1, RASL10B, RASL11B, RB1CC1, RBFOX1, RBFOX3, REEP5, RESP18, RFTN2, RGS17, RGS4, RGS6, RGS7, RGS7BP, RGS8, RHOBTB2, RHOF, RHOT2, RIC3, RIMS2, RIMS4, RIPOR2, RIT2, RLBP1, RNF11,
RNF130, RNF14, RNF150, RNF157, RNF180, RNF182, RNF227, RNF32, ROBO3, RORA, RPH3A, RPS6KL1, RPUSD1, RSPO2, RTN1, RTP2, RUFY3, RUNDC1, RUNX1T1, RUNX2, RUSC1, RYR3, S100B, SAMD12, SARM1,
SCAMP1, SCAMP5, SCG2, SCG3, SCN1A, SCN1B, SCN2A, SCN3A, SCN8A, SCRG1, SCRN1, SDCCAG8, SELENOW, SELPLG, SEMA4D, SEMA5A, SEPTIN3, SEPTIN8, SERINC1, SERP2, SERPINE2, SERPINI1, SERTM1, SEZ6, SEZ6L2,
SFXN3, SFXN4, SGTB, SH2D1A, SH2D5, SH3BP5, SH3GL2, SHISA4, SHISA7, SHISAL1, SIDT1, SIPA1L1, SIRT2, SLC17A7, SLC1A2, SLC22A17, SLC24A2, SLC24A3, SLC25A12, SLC27A4, SLC30A2, SLC32A1, SLC35F3, SLC35F4, SLC36A4,
SLC38A3, SLC48A1, SLC4A10, SLC4A3, SLC4A4, SLC4A8, SLC6A11, SLC6A17, SLC7A2, SLC7A4, SLC8A2, SLC9A2, SLC9A4, SLCO1C1, SLCO3A1, SLITRK1, SLITRK2, SLITRK4, SLITRK5, SMCO3, SMIM13, SMIM17, SMIM18, SMIM45, SNAP47,
SNCB, SNPH, SNRK, SNRPN, SNTN, SNX10, SNX16, SOBP, SOD2, SORCS3, SORL1, SORT1, SOWAHA, SPARCL1, SPATA2, SPATA2L, SPHKAP, SPIRE1, SPOCK1, SPOCK2, SPOP, SPRN, SPTAN1, SPTBN2, SRGAP3,
SRPK2, SRRM3, SRRM4, SRXN1, SSH2, SSTR1, ST3GAL2, ST6GALNAC5, ST8SIA3, ST8SIA5, STAU2, STIM1, STIM2, STMN2, STMN3, STOML1, STUM, STX12, STX18, STX1B, STXBP1, STXBP5, STXBP5L, SULT4A1, SUSD4,
SV2A, SV2B, SV2C, SVOP, SYN1, SYN2, SYNDIG1, SYNE1, SYNGR1, SYNJ1, SYNPR, SYP, SYT1, SYT11, SYT12, SYT13, SYT3, SYT5, SYT7, TACC1, TAFA5, TAGLN3, TANC1, TANC2, TASL,
TBATA, TBC1D30, TBX22, TCAF1, TCEAL5, TECPR1, TECPR2, TECTB, TEF, TENM2, THEM4, THNSL1, THRA, THRB, TIMP2, TIMP4, TIPE3, TLCD3B, TLE5, TMCC1, TMCC3, TMEFF2, TMEM106B, TMEM127, TMEM135,
TMEM150B, TMEM150C, TMEM151A, TMEM163, TMEM178B, TMEM179, TMEM38A, TMEM54, TMEM59L, TMEM62, TMEM63C, TMOD2, TMTC1, TMX4, TNIK, TNRC6C, TOM1L2, TP53INP2, TPPP, TPRKB, TRAK1, TRAM1L1, TRERF1, TRHDE, TRIM2,
TRIM9, TRIQK, TRPC4, TRPC6, TSC2, TSHZ2, TSPYL1, TSPYL5, TTC9B, TTL, TTLL11, TTLL7, TTYH1, TUB, TUBB2A, TUSC2, TXNDC16, UBA2, UBE2QL1, UCHL1, UGT8, UNC79, UNC80, UNKL, URGCP,
USP11, USP2, USP20, VAMP1, VAMP2, VLDLR, VPS13C, VPS13D, VPS33A, VPS37A, VPS37D, VSIR, VSNL1, VSTM2A, VSTM2L, VWA3B, VWC2L, VXN, WASL, WDR17, WDR31, WDR47, WDTC1, WIPF2, WIPF3,
WNK2, WSB2, WSCD2, XPR1, YPEL3, YPEL5, ZBTB18, ZBTB20, ZBTB38, ZBTB4, ZBTB47, ZBTB7A, ZC2HC1A, ZCCHC18, ZDHHC14, ZDHHC2, ZDHHC23, ZFP3, ZHX3, ZMAT4, ZNF23, ZNF239, ZNF365, ZNF488, ZNF536,
ZNF831
